Organism: Homo sapiens
Source: Enrichr library LINCS L1000 Chem Pert
Set type: genes differentially expressed after treatment with a drug or compound
Resource: https://clue.io/

Up-regulated or higher (19):
SIKE1, OPLAH, HCG4, DCP1A, ATXN7L1, HESX1, HEMK1, CCDC33, CRYGB, RECK, TFDP1, DUSP1, GATA3, DAG1, BLOC1S1, FN1, KAT6A, CCDC40, CRYGC

Down-regulated or lower (30):
AASS, APOA1, APOOL, ATP6V1E1, CALU, CNOT7, COPZ1, DTNA, EAPP, HAVCR1, HTR5A, HUS1, IFNW1, KCNJ12, KDM4A, KLK13, LOC100505650, MTMR7, NEMP1, NOX4, NOX5, NRG1, PLIN3, POU3F2, PPP4C,
PTPN21, QKI, RB1, TM4SF1, XK

Gene list: CPC012 VCAP 24H-BRD-K09997269-10.0
